GSK1059615_SNU-423
Homo sapiens, Harmonizome dataset Tahoe Therapeutics Tahoe 100M Perturbation Atlas

GSK1059615 perturbation in SNU-423 cell line (Tahoe Therapeutics)

Set type: drug perturbation
Association: gene-drug perturbation associations by differential expression of gene following drug perturbation
Measurement: gene expression by RNA-seq

Increased expression (100):
- SOD2 (superoxide dismutase 2)
- DCBLD2 (discoidin, CUB and LCCL domain containing 2)
- VCAN (versican)
- ITGA2 (integrin subunit alpha 2)
- EEF1A1 (eukaryotic translation elongation factor 1 alpha 1)
- JMJD1C (jumonji domain containing 1C)
- HSP90AB1 (heat shock protein 90 alpha family class B member 1)
- CENPF (centromere protein F)
- PABPC1 (poly(A) binding protein cytoplasmic 1)
- RPS2 (ribosomal protein S2)
- SYNE2 (spectrin repeat containing nuclear envelope protein 2)
- PCBP2 (poly(rC) binding protein 2)
- RPL37 (ribosomal protein L37)
- NPM1 (nucleophosmin 1)
- NAV2 (neuron navigator 2)
- HUWE1 (HECT, UBA and WWE domain containing E3 ubiquitin protein ligase 1)
- AHR (aryl hydrocarbon receptor)
- TOP2A (DNA topoisomerase II alpha)
- MKI67 (marker of proliferation Ki-67)
- USP9X (ubiquitin specific peptidase 9 X-linked)
- EEF2 (eukaryotic translation elongation factor 2)
- NRP1 (neuropilin 1)
- HIVEP2 (HIVEP zinc finger 2)
- PTPRK (protein tyrosine phosphatase receptor type K)
- HNRNPA2B1 (heterogeneous nuclear ribonucleoprotein A2/B1)
- KYNU (kynureninase)
- RND3 (Rho family GTPase 3)
- ASPM (assembly factor for spindle microtubules)
- PPP1R15A (protein phosphatase 1 regulatory subunit 15A)
- VMP1 (vacuole membrane protein 1)
- CDK19 (cyclin dependent kinase 19)
- HMGA2 (high mobility group AT-hook 2)
- BICC1 (BicC family RNA binding protein 1)
- SFPQ (splicing factor proline and glutamine rich)
- APP (amyloid beta precursor protein)
- EIF4G2 (eukaryotic translation initiation factor 4 gamma 2)
- MYH9 (myosin heavy chain 9)
- PMEPA1 (prostate transmembrane protein, androgen induced 1)
- MAP3K5 (mitogen-activated protein kinase kinase kinase 5)
- APLP2 (amyloid beta precursor like protein 2)
- MBNL1 (muscleblind like splicing regulator 1)
- EIF4B (eukaryotic translation initiation factor 4B)
- ANKRD28 (ankyrin repeat domain 28)
- MATR3 (matrin 3)
- NONO (non-POU domain containing octamer binding)
- FLOT1 (flotillin 1)
- SVIL (supervillin)
- DYNC1H1 (dynein cytoplasmic 1 heavy chain 1)
- OSBPL8 (oxysterol binding protein like 8)
- HDAC9 (histone deacetylase 9)
- PHLDA1 (pleckstrin homology like domain family A member 1)
- TIAM2 (TIAM Rac1 associated GEF 2)
- RPL39 (ribosomal protein L39)
- SMC4 (structural maintenance of chromosomes 4)
- SQSTM1 (sequestosome 1)
- FNIP1 (folliculin interacting protein 1)
- HSPA8 (heat shock protein family A (Hsp70) member 8)
- EIF1 (eukaryotic translation initiation factor 1)
- IPO7 (importin 7)
- MCL1 (MCL1 apoptosis regulator, BCL2 family member)
- TBL1XR1 (TBL1X/Y related 1)
- HYCC1 (hyccin PI4KA lipid kinase complex subunit 1)
- MYO10 (myosin X)
- HNRNPA1 (heterogeneous nuclear ribonucleoprotein A1)
- TUSC3 (tumor suppressor candidate 3)
- EIF3A (eukaryotic translation initiation factor 3 subunit A)
- MSN (moesin)
- DIAPH3 (diaphanous related formin 3)
- TPM3 (tropomyosin 3)
- ZBTB20 (zinc finger and BTB domain containing 20)
- N4BP2L2 (NEDD4 binding protein 2 like 2)
- DUSP10 (dual specificity phosphatase 10)
- FOXP1 (forkhead box P1)
- PALM2AKAP2 (PALM2 and AKAP2 fusion)
- UBR2 (ubiquitin protein ligase E3 component n-recognin 2)
- RAPGEF6 (Rap guanine nucleotide exchange factor 6)
- TPX2 (TPX2 microtubule nucleation factor)
- MAP4K4 (mitogen-activated protein kinase kinase kinase kinase 4)
- RPS18 (ribosomal protein S18)
- KIF4A (kinesin family member 4A)
- BBS9 (Bardet-Biedl syndrome 9)
- SYNE1 (spectrin repeat containing nuclear envelope protein 1)
- NFATC2 (nuclear factor of activated T cells 2)
- NOTCH2 (notch receptor 2)
- TAF1D (TATA-box binding protein associated factor, RNA polymerase I subunit D)
- BLTP1 (bridge-like lipid transfer protein family member 1)
- ZNF638 (zinc finger protein 638)
- CREBRF (CREB3 regulatory factor)
- OPTN (optineurin)
- HSPD1 (heat shock protein family D (Hsp60) member 1)
- CTNNB1 (catenin beta 1)
- ATP2B1 (ATPase plasma membrane Ca2+ transporting 1)
- TCP1 (t-complex 1)
- DNAJC13 (DnaJ heat shock protein family (Hsp40) member C13)
- CPEB4 (cytoplasmic polyadenylation element binding protein 4)
- KIDINS220 (kinase D interacting substrate 220)
- TBL1X (transducin beta like 1 X-linked)
- GOLGB1 (golgin B1)
- BRD2 (bromodomain containing 2)
- WEE1 (WEE1 G2 checkpoint kinase)

Decreased expression (100):
VIM, HLA-B, HSPA5, FRMD4A, GAPDH, IER3, IGFBP3, MARCKS, TMSB10, ZMYND8, FTL, HSP90B1, AKAP12, KCNMA1, NDRG1, IQCJ-SCHIP1, MT2A, TPT1, PDE10A, PGK1, CADM1, FN1, IFITM3, LDHA, GBE1,
SPARC, P4HA2, STC1, IFIT3, GRIN2A, ADM, BASP1, IFI6, TANC2, LRRFIP1, PTMA, HLA-A, GNAS, FRMPD4, CALR, WSB1, IFI16, NAMPT, SERPINE1, TRIO, PLIN2, ENO2, MYOF, LOX, CTSD,
C3, SFRP1, VEGFA, AGAP1, ZFP36L1, UGCG, P4HB, IFITM1, GLIS3, PNRC1, RPLP2, RRBP1, VCL, TPM4, TMSB4X, TENT5A, ELL2, COL1A1, NAV1, NRN1, HILPDA, ARFGAP3, BNC2, STAT1, PARP14,
PPARD, IMMP2L, AFF3, EGFR, PTPRF, ISG15, MMP12, RPS19, GOLGA4, SP100, ARL4C, RBMS3, ARPC2, CLMP, TFPI, ABTB3, ARFGEF3, SLC38A1, RAD51B, PFKFB4, HMGA1, KRT19, WFDC10B, RPS24, UBE2E2
